Gene list: CERK
Species: Homo sapiens
Database: Enrichr library LINCS L1000 CRISPR KO Consensus Sigs
Set type: genes differentially expressed after knockdown, knockout, mutation or overexpression of the named gene
Resource: https://maayanlab.cloud/sigcom-lincs/#/Download

Up-regulated or higher (243):
ABCC3, ACSL3, ADAM10, ADAT1, ADGRG6, ADH1B, AGPAT5, AKAP7, AKR1C1, AKR1C2, ALDH1A3, ALDH3A1, AMIGO2, APOD, ARL6IP1, ARL8B, ATF3, ATP11B, ATP6V0E2, B3GNT2, BAD, BAG3, BAMBI, BASP1, BEX4,
BPIFA1, C1R, C2CD2, C3, CBS, CCL2, CCN1, CCNL1, CD40, CD7, CEBPB, CEBPZ, CFAP20, CFLAR, CHAC1, CHD3, CHST12, CITED2, CLDN1, CNIH4, COG2, COL7A1, COLEC12, COXFA4, CREB1,
CSF1, CTSC, CTSO, CXCL1, CXCL8, CYCS, CYP1B1, CYP4B1, DDX21, DES, DHCR24, DLC1, DNAJA1, DUSP1, DUSP10, DUSP3, DYNC1LI2, EDEM3, EIF2AK3, EMC3, ENAH, EPN2, ERBB2, FBLN2, FCER1A,
FCGR2B, FCMR, FKBP1B, FN1, FSTL1, FXYD3, FZD6, GABBR1, GADD45G, GALNT12, GAS1, GASK1B, GDF15, GEM, GLS, GNE, GOLM1, GRB10, GSTP1, HDGFL3, HIVEP1, HOXB13, HOXB2, HPGD, HSD17B6,
HSPA1A, HSPA6, HSPB8, HSPE1, HSPH1, IER5, IFI6, IFNGR1, IL1RN, IL6ST, IRS2, ITGAM, ITGB5, JAK2, KAZN, KDM6A, KIF5B, KLF4, KLHL21, KRT13, KYNU, LEPR, LGALS8, LPAR6, LRP12,
MAFB, MAN2A1, MAPKAPK5, MB, MBNL2, MLF1, MMP3, MRPL33, MT1E, MT1F, MT1M, MUC1, MUC4, MUC5AC, MX2, MYBPC1, MYL12A, NAMPT, NBPF10, NFATC3, NKX3-1, NNMT, NOTCH2NLA, NQO1, NUP58,
NXN, ODR4, PDLIM4, PDZRN3, PEG3, PER3, PERP, PFN2, PGBD5, PIEZO1, PIK3C2A, PLEKHB1, PLPP1, PLPP3, PPP1R15A, PPP2CB, PRKAR2B, PRP4K, PRUNE2, PSCA, PTP4A1, PTPRM, PTPRN2, PYGB, RARRES2,
RBPMS, RGS16, RND3, RNF139, RRS1, RTN2, S100A2, S100A8, S100A9, SAMD4A, SCARB2, SCG5, SCGB1A1, SCPEP1, SDS, SELE, SERPINB2, SERPINB3, SGCB, SGPP1, SHB, SIK1, SIRT1, SLC16A1, SLC2A6,
SLC35A3, SNCA, SOCS2, SPOCK1, SPON1, SPRR3, SQLE, ST3GAL5, STAM, STEAP1, TACC1, TAGLN, TFAM, TFPI2, THBS4, TIMP3, TMEM123, TMEM158, TMEM231, TMSB15A, TNNI2, TOB1, TPSAB1, TPSB2, TRIM13,
TSPAN1, TSPAN6, TSPYL5, TTN, TUBB2A, TUBB6, TUSC3, TXNIP, UGT2B17, UPK1A, UPP1, VAMP3, VEGFA, WASF3, WASHC5, ZBTB10, ZC3H12A, ZIC1

Down-regulated or lower (247):
ABHD10 ACOX2 ACSL5 ACTN1 ADA ADAM19 ADD3 ADGRF5 ADGRG2 ADGRL2 ADM AEBP1 AK4 AKAP12 AKR1A1 ALDH5A1 ALDH7A1 ALDOB ANGPT2 APOA1 ARFGAP3 ARHGDIB ASS1 AUTS2 AZGP1
BCR C4BPA CA12 CA2 CALB1 CARD10 CASP1 CCL4 CCNF CD59 CD93 CDH1 CDKN1B CEACAM6 CENPE CERK CFD CFI CHEK1 CHGB CHST15 CLC CLIC5 CLTB COL5A1
CPM CST1 CST4 CXCR4 CYP4F3 DAB2 DCXR DEFA5 DEFA6 DEPP1 DIRAS3 DKK1 DMBT1 DNAJC22 DPEP1 EGR1 EIF1AY EIF2B2 EIF2S3 EIF4B ELANE ENPEP EREG ESM1 FABP1
FABP7 FAR2 FBXW7 FGB FTO GALNT10 GALNT6 GATM GMDS GMFG GPD1L GRB14 GSTO1 GZMK HACD2 HAL HAPLN1 HILPDA HLA-B HLA-DRA HMOX2 HP HPS4 IER2 IFITM2
IGFBP5 IGLL1 IMPDH2 JADE2 KDELR3 KHDRBS3 KLK6 KRT18 KRT19 KRT20 KRT23 KRT8 LAPTM4B LASP1 LDB2 LEF1 LGALS3 LIG1 LOXL1 LTBP1 LTF MAGEA3 MAGEA6 MAMLD1 MAPK13
MEA1 MGP MLXIP MMP7 MPO MRPS10 MSX1 MTF2 MTTP MYO15B MYO5C NAP1L1 NAT1 NDNF NEDD9 NES NHERF1 NID2 NPL NPRL2 NR2F1 NRCAM NRN1 NT5DC2 NTRK2
NUAK1 NUP50 NUSAP1 OLFM4 PAPSS2 PARM1 PCK1 PCTP PDCD4 PDE1A PDZK1 PEBP1 PGF PIP5K1B PLAGL1 PLIN2 PLIN3 PMM2 PNMA8A PODXL PON3 POSTN PPP2R5A PRKCA PRSS21
PRSS3 PSMB9 PTP4A3 PXDN RASSF2 RBBP8 RBM3 RBM34 RCAN2 RCN1 RFC2 RGL1 RGS4 RGS5 RHOBTB3 RNF186 RPS4Y1 RRAGD RSL1D1 RUBCNL RUNX1 SAP30 SCG2 SCGB1D2 SCGB2A2
SCNN1A SCUBE2 SELENOP SERPINA1 SERPINA6 SERPINB1 SERPINI1 SH3YL1 SLC2A5 SLC47A1 SLC67A1 SMARCC1 SORL1 SPINK1 SPINK2 SPINT2 SRSF6 ST3GAL6 ST6GALNAC2 STC1 SULT1C2 TENM4 TERF2 TFF1 TFF3
TGFB1 TM4SF4 TMCC1 TMEM176A TMEM176B TMEM204 TOMM34 TP53 TPD52 TPM4 TRIM2 TSPAN13 UBE2J1 UGT2B28 USH1C VAMP8 WDR41 XBP1 XPNPEP1 XPNPEP2 ZDHHC6 ZNF91
